Gene set: ICAM1
Species: Homo sapiens
Database: Harmonizome dataset CM4AI KOLF21J CRISPRi Gene Perturbation Atlas
Description: intercellular adhesion molecule 1. This gene encodes a cell surface glycoprotein which is typically expressed on endothelial cells and cells of the immune system. It binds to integrins of type CD11a / CD18, or CD11b / CD18 and is also exploited by Rhinovirus as a receptor. [provided by RefSeq, Jul 2008] (NCBI Entrez Gene Database, 3383)
Set type: gene perturbation
Association: gene-gene perturbation associations by differential expression of gene A following perturbation of gene B
Measurement: gene expression by RNA-seq

Increased expression (237):
SFRP5, SPRN, NELL1, ALX1, DDX4, DUOXA1, UTS2B, SOWAHB, ZBTB16, P2RY13, COX6A2, HJV, SMPD1, FYB2, CXorf58, SLC16A11, TMEM151A, KIAA0319, NCKAP1L, PTGFR, NDUFA2, PLIN1, PPBP, FGL1, BIRC3,
TNNI2, DEGS1, ADTRP, CDKN2B, TM4SF1, PAX5, CEP295NL, ADH1A, SSTR1, B3GNT8, LCN12, PNLDC1, FAM9B, KRTAP5-9, CCDC87, FAM81B, NR2F2, GRM6, RBP4, SPINT4, TSPAN1, SPACA5, GPHB5, ACTL7A, KCNE4,
CLEC5A, ANKK1, SPINK14, HBD, MPL, ACY3, NEUROD4, DRC5, PKD2L2, CEACAM6, TNFSF8, BDKRB1, MYL10, HTR3B, SPMIP1, SLC22A8, PCDHGC5, LTB4R2, ST6GALNAC2, OR10H1, SMIM32, FAM240A, C17orf113, SMIM35, MYMK,
ACP4, H2AC1, TOMT, SMIM38, ABCB11, CCR8, EXOC3L1, NTRK2, CFHR3, RNF17, FOLR1, SLC6A18, ARID3C, SLC6A7, PI16, ENTHD1, KLHL35, USH1G, TBX20, NPFF, SLC12A3, ZNF575, OLAH, GAST, TEX101,
DEFB1, PCDHA8, ACOT1, KLRK1, KLHL1, GBA3, HSPB7, ALDH3A1, HSPA14, ANKRD62, GPR149, ABCB1, PRSS55, PRSS57, SERPINB5, TWF2, CROCC2, ARHGAP40, NUTM2A, AOC3, LAGE3, AS3MT, CLDN34, ZNF541, EXTL1,
AQP6, SIGLEC14, SUPT20HL1, OXGR1, MRLN, TSPYL6, KCNK3, LRRC43, GPR62, CXCR4, PCDHGB2, VAX2, RPA4, TBC1D10C, FADS6, VWA3B, SPNS3, SLX1A, GREM1, PADI1, GOLGA6B, PPP1R3A, GPRC5A, TAT, ZNF396,
OR52N2, ART1, ITGAD, NLRP3, IL36R, NLRP9, TTC36, NPHS2, HPGDS, AQP1, FBXO40, ASAH2, TRPM5, TRADD, SLC51B, WNT10B, ANKRD2, GRIN3B, SLC22A7, PTPN7, FNDC9, CIB3, DEFB134, GLRB, UFSP2,
NKX3-1, LCN2, RPL3L, DIS3L2, AMD1, RPS6KA3, PJA2, PTRH2, FREM2, CD81, PIERCE1, COBLL1, STS, PCM1, PIR, EZH1, TTC4, CDYL2, TJP1, TOX, MACROH2A1, MAP6, POFUT1, ZNF283, GLOD5,
TRPV2, POLR3A, CNTROB, RASSF9, GRHL1, NASP, TRIP11, GRM5, RIPK1, NOLC1, NR2F6, SLC24A5, FAM193B, TUSC3, PLXNA1, NEU3, DMC1, PCYT2, TLE5, PTAFR, ANAPC10, ING2, SCLY, AKAP8L, EIF2B5,
ZNF7, PNPLA7, NAAA, HEXD, CNOT9, AK5, KYAT1, CYFIP1, MSH5, GALNT7, DDX20, UBE2J1

Decreased expression (97):
ANKRD31, SYNPO, ZNF365, PROM2, CHD5, RAB37, HPCA, ANKRD37, CAPS, ST8SIA4, TWIST1, CD38, TGM2, DDX39B, ADIRF, B3GNT3, LCN15, WNT16, NPIPB7, SLC9A2, GC, PRB2, P2RY2, GJA4, CARD14,
NPAP1, SERPINE1, RFPL2, SLC2A5, LHFPL5, ACSS1, RYK, EVPLL, SERPINI2, TMEM139, KBTBD3, PTGDR, B3GALT5, MOB3B, NME3, SETD1B, RNF207, PIK3C3, GUF1, KIZ, TM6SF2, CIDEB, SPINDOC, SRCIN1, CDK3,
HCN3, TXLNA, HSPBP1, TBC1D12, TMEM140, MAP1LC3B, FGF12, DLEU7, ANXA11, ARHGEF9, PROKR2, GABRP, CDHR2, TIMM29, COL28A1, ST6GALNAC6, RBPJ, LEPROT, VCF2, OXCT1, TMEM184C, ITGB8, CWF19L2, PSMA6, PSPH,
RPS29, NSMCE1, ELMO1, ADSS1, FARS2, DCBLD1, METTL25B, NPM3, HPSE, WBP1L, SPG11, COL2A1, HROB, ZSCAN9, RAD54L, FAM222A, TMEM278, ADAMTS15, SIAE, PCDHGB6, OPLAH, RAB27B
